Silenced gene: STK38L
Species: Homo sapiens
Database: CM4AI KOLF21J CRISPRi Gene Perturbation Atlas, Harmonizome

Up-regulated genes (262):
GNA15, TTLL4, MC5R, DRD5, USP17L7, GUCY2F, IFRD2, LPA, DSEL, PI16, TMEM255A, RPL39, DCUN1D3, SHCBP1L, RTCA, SORT1, GLOD5, PAX2, OR6J1, TCAP, TBATA, TMSB10, PTPRB, ASIC3, CNTF,
ALDOA, GOLGA8K, GBA3, CCNO, FAM90A1, SLC7A9, CTDSP2, LMO1, MANBAL, YIPF2, PLCD4, LPGAT1, NXNL1, SRGN, TMIGD2, NFATC2, COX15, LMOD2, RNF223, GREP1, HDC, FGL2, PRSS55, RBBP8NL, FMO1,
C4orf50, SLC32A1, SLC24A2, UBN1, C9orf152, PKP1, SPATA46, ABCG4, AADACL4, ATF5, TRMU, BPIFC, REEP4, DYRK3, SRGAP2B, GOLGA7B, UPK1B, CLEC19A, POSTN, WNT2, OR2J2, SLC26A7, OR10AG1, RSPO3, LYZL6,
NPIPB8, LPCAT2, LILRA6, CELA2A, OPRK1, GCSAML, TRAF3IP3, GNG5B, SMCO3, GDPD3, LHFPL5, VSX2, CLEC7A, MMRN1, SLC5A10, MTMR7, RTP3, TMEM65, PRPH, NPIPA9, PI15, ADM2, TMPRSS6, CDKN2A, KRT222,
UBE4B, SLC39A4, FAM90A26, SLC35E1, PAPOLB, ITM2C, SLC35E4, NUP37, FAM86B2, PPBP, RNF224, CDC42EP3, NDRG1, CABCOCO1, GNPAT, CASS4, ATRAID, EXTL1, SDF4, KY, SLC10A4, SPINK13, SPAAR, ORM2, CD79A,
CCDC125, IL22RA2, S100G, GPR37L1, CD8B2, SPDYE6, SIX2, P2RX7, SEC23IP, SPO11, DES, ADORA3, FCN3, DACT3, ZNF491, NGB, ZNF574, OR2A1, IRAG2, FRK, SGSH, ASIC4, CSDC2, ARF1, RPP25,
TMEM158, LHX5, PCP4L1, TINAGL1, PODN, HSPB9, PLN, TEKT2, NR2E1, GABRB2, ARG2, BAHCC1, NCKAP5, MGAT4D, ATP13A4, SLC27A4, CPSF7, TICAM1, RXFP2, B3GALT2, YIPF7, GSTT4, CREG1, KCNJ12, PRM1,
TLR6, AOC3, FOLR2, SYNPO2L, PSCA, SFTA2, PLCH2, PDE8B, GATA2, PPIAL4H, GATA1, ALOX15B, TUBB3, GPRASP1, C1GALT1C1L, NMUR2, APOD, PAX6, ANAPC1, PTPRQ, ASCL3, CXXC5, DRD3, CAPSL, VSTM1,
TRPC5, OPALIN, MARCHF10, TMEM213, CMTR1, SPINK1, RAD51B, MPP1, CALHM5, CSNK2A1, FGFBP1, UHRF1, DYNLRB2, FOXN4, TGFB3, CLEC18A, MSANTD1, RPA4, C6orf58, NWD2, VWA7, AKR1B15, MYL10, OR2L2, GPR4,
PPM1D, SDHB, HS3ST3B1, PDYN, CREB3L3, CASQ2, MMP13, TAS2R50, TRIM29, NEU4, IQCK, WDR26, GPAM, ANKRD55, IDNK, HOXC4, DNASE1, CAMK2A, NXPH4, SEC22C, PTPN13, DDX53, SMCO1, SLC30A5, RD3,
SMURF2, RLBP1, TCEAL8, MINAR2, PPP1R14A, CTAGE9, LRBA, IL21R, PIN4, CCL19, PLGLB1, DNAAF19
